# RPS6KA5 knockdown 96h MCF7

Organism: Homo sapiens
Source: Enrichr library L1000 Kinase and GPCR Perturbations
Set type: genes differentially expressed after knockdown, knockout, mutation or overexpression of the named gene
Resource: https://clue.io/

Up-regulated or higher (300):
AANAT, ABHD4, ABHD6, ACTR1A, ADAMTS13, ADGRF5, ADIPOR2, ADRB2, ADRM1, AGPAT3, ALX3, APAF1, APOL5, APOOL, ARAP1, ARHGAP4, ARHGEF3, ARSL, ASCL3, ASXL1, ATF7IP2, ATP10B, ATP11A, ATP5MC1, ATRX,
AVPR1B, B3GALT5, B4GALT1, B9D2, BMP10, BNIP3L, BPHL, BTN2A3P, BTNL2, CACFD1, CANT1, CASP2, CASP9, CATSPERZ, CCDC88A, CCL13, CD40LG, CD80, CDK5RAP2, CEBPZ, CIRBP, CNNM2, CRTC1, CTAGE11P, CTLA4,
CXXC4, DAP3, DAXX, DBT, DEF8, DIAPH1, DIDO1, DIS3, DISC1, DKC1, DLX4, DNAJC17, DNAJC6, DR1, DRD5, DSG3, DUS2, E2F2, ECSIT, EGR1, EIF2B3, EIF3L, EIF3M, EIF4G1, EOLA2,
EPB41, EPB41L4A-DT, EPS15L1, ESM1, FABP2, FCER1A, FCHO1, FCRL2, FEM1B, FETUB, FGF23, FGF7, FKBP14, FKBP1A, FLJ11292, FLNB, FLT4, FRAS1, FRMD1, FTO, GABRB1, GATA2, GATA3, GBX1, GCLC,
GDF11, GDF5, GINS4, GOLGB1, GPR4, GPS2, GPSM2, GPX5, GRK5, GSN-AS1, GTF3C3, H2BC12, H2BC12L, HBE1, HCG4, HERC2P3, HHIPL2, HMGCR, HMGXB3, HOXC8, HS6ST1, HTR4, IKBKG, IL17A, IL26,
INSIG1, INTS12, IQCK, ISG20L2, ITFG1, ITIH4, KANK1, KCMF1, KCNA4, KCNG1, KDM5A, KDM5C, KHDRBS2, KIAA0408, KIR3DL3, KLF12, KLHL28, KRI1, KRT19P2, LAMP1, LAX1, LILRB5, LINC00472, LPIN1, LYVE1,
MAST2, MAU2, MCM3AP, ME2, MED14, MED23, MINDY3, MMD, MMP27, MNX1, MOK, MRPL40, MRPL42, MVK, MYO1D, NBR2, NFATC3, NHLH2, NKG7, NMUR1, NPHP4, NR1H2, NRSN2, NTSR2, NUBPL,
ODF1, OR10H2, OR1F2P, OR7C1, OTC, PAX7, PCDH12, PCSK6, PDE3A, PDHB, PDYN, PEMT, PIGO, PIK3C2A, PIK3R2, PLAC1, PLPPR2, POLR3E, POLRMT, PPP1R10, PPP2R5A, PPP3CC, PRKACA, PRP4K, PRPF40A,
PTPN21, RABGGTA, RACK1, RAMP2, RB1CC1, RBFOX2, RENBP, RFPL2, RFX1, RFX3, RGS11, RGS7, RHOBTB2, RNF220, RPL23A, RPL26, RPP40, RPS23, RPS9, RRP8, RSF1, RUSC2, S100A6, SAP30BP, SASH1,
SCARB1, SCN9A, SCRG1, SEMA3D, SERPIND1, SETDB1, SH3BP5, SHBG, SIAH1, SIGLEC1, SIRPG, SLC1A4, SLC25A4, SLC3A2, SLC52A1, SLC5A4, SLCO1A2, SLCO2A1, SMARCA5, SNAPC3, SNORA21, SOCS1, SOCS7, SOX18, SPEN,
SPSB1, SRP54, SRSF8, SRY, STRAP, STXBP5L, SUPT5H, SYN3, SYNPO2L, TBC1D2B, TBL3, TEX41, TFG, TGFBR1, THBS3, TMEM87A, TNFRSF17, TNFRSF9, TNRC6B, TONSL, TRADD, TRAPPC9, TRIM44, TRPC2, TRPV5,
TSPAN1, UBE3B, UBQLN4, UBTF, UFC1, UGGT2, UNKL, USP22, VARS1, VAV3, VEZT, VPS52, VPS53, WDR46, WDR73, WIZ, XCR1, ZBTB17, ZIC3, ZIC4, ZNF266, ZNF516, ZNF518A, ZNRD2, ZW10

Down-regulated or lower (300):
AMACR, LUC7L, SSNA1, ASB1, CALML3, RAPGEF1, ARAP3, RNF141, ANKRD2, EEF1AKMT2, DYRK2, RPS4X, SAXO6, GMNN, NDUFB11, STEAP1B, ZNHIT3, PDE6G, PCDHA2, LMTK1, MARCKS, COX7C, TMEM248, TADA2A, UCHL3,
CRYBG2, SLC25A42, GLS2, KHSRP, TLR4, ZPR1P1, CYP2R1, COG2, LIMK1, MACROH2A1, LIPC, RPN1, PLXNB3, BTN3A2, GNG10, APOBEC2, ERC2-IT1, LRP2BP, SHLD2, AMDHD2, MOB4, LIMD1, SORBS2, CIDEC, CPNE3,
FER1L4, PIN1P1, PATJ, MYCBP2, APOM, CHRNA2, CLDN9, SPN, LY9, E2F6, PALS2, RAE1, FOXL1, TMX1, SLC1A7, EEF1A1, WDR62, SKAP1, C1QL1, NKX6-1, SLC30A5, TEX28, TRGV5, EPM2A, APC2,
CNTNAP3B, ACIN1, HSPD1, CAMK2B, ANTXR1, BAG5, ERGIC3, SURF2, ARF6, TIMELESS, CAVIN2, TCL6, CDKN2A-AS1, GPR173, RNASE4, DNAH3, TREH, GRIN2D, ITGA7, CYP2D6, TMPRSS11E, TMEM260, KIAA0087, RIMS3, CENPA,
SP140, NFYB, ETV4, ITGB5, EPHA2, TRAPPC3, NOS1, RPS29, STAU2, F2RL3, SPATA1, ZNF408, DSPP, RERGL, LPAR2, IFT122, DMD, FAN1, RETSAT, GDAP2, SDAD1, HMCES, MKKS, GAPVD1, ZNF639,
DGKQ, WDR76, RETREG1, SRRM1, KCNJ16, SLURP1, ASIC4, NDUFAF5, ADAP1, RAB3D, SUN1, CAST, EIF4B, GIPR, MMRN1, MADCAM1, ARPC4, IQCH, PARD3, NDUFA2, ZFR2, LRRC75B, THOP1, FAM66D, AMH,
PLXNA2, RPLP1, MRPS16, MEG3, BCAS1, ZNF771, COA1, DHTKD1, PCMT1, PCNA, IGFBP6, VIPR2, PTPRN, KIF24, PTPRM, LRRC20, SHH, TPH1, SLC6A2, ZNF549, PRKACG, PACRG, KRT8P12, TM2D1, FANCG,
IKZF4, NPTXR, TOR1A, RAD9A, NT5M, PTTG3P, ZNF202, LOC100288594, PRDM16, GCFC2, SYDE1, POU6F1, LOC100131532, SDF2, PAQR6, CYB5R2, SSH3, OSBPL7, GJC1, SMAD9, PAIP2B, GTF2H4, SNRPA1, TSPOAP1, GNPDA1,
POLG2, RUFY3, PFKFB4, GJD2, CFAP298, RPS15A, UNC119B, LMTK2, TBC1D8B, SQSTM1, SMAD2, SSBP3, SCAND2P, ZNF107, TUBB1, UCP3, TBL1Y, C10orf88, CDC42, ME1, LRRC41, LCAT, PHF2, NUFIP1, IRS4,
RASA3, HTR1D, TAF5, PTPRA, NSD3, RPS13, STMN1, PIAS4, ENOSF1, CHRNA9, RANGAP1, BICD2, TSSK2, PLXNB1, RPL41, MAP3K9, RPS10, ILK, PLPBP, RNPS1, HTR5A, BNIP1, TNR, FABP7, TCEAL4,
USP21, ANKRD26, LOC400084, H3C3, QSOX1, AAK1, LATS1, LIPE, AFF1, PRRC2B, RBM15B, KCNC2, RBMXL2, HCRT, FKBP3, RS1, TRABD, PER2, LAGE3, DCAF13, SPAG11A, TACO1, DMPK, ST8SIA2, KPNA3,
CNOT4, FZR1, ANXA2P1, PFKFB2, VPS45, PAICS, HMGA1, PPP2CA, SLC24A3, EEF2KMT, PPIA, POFUT1, RXFP3, LCP1, ADRA1A, MPP2, CDC25A, MBOAT7, UTY, RPIA, CLDN14, TXNDC9, POLDIP2, KIF25-AS1, CYP1A1
